# Dusp1 KO mouse GSE3565 sample 799

Organism: Mus musculus
Source: Enrichr library Gene Perturbations from GEO
Set type: genes differentially expressed after knockdown, knockout, mutation or overexpression of the named gene
Resource: http://www.ncbi.nlm.nih.gov/geo/

Up-regulated or higher (310):
1200015M12Rik, 1200016E24RIK, 3930401B19Rik, Ahsp, Akap12, Alb, Aldh1a1, Amy2a4, Apoa1, Apoa2, Apoc1, Apoc3, Apoe, Aqp1, Arap2, Arf5, Arid5a, Atox1, Atp5f1d, Atp5f1e, Atp5me, Atp5mf, Atp5mj, Atrip, Basp1,
BC094435, Bex3, Birc3, Birc5, Blvrb, Bnip3l, Bsg, C1qtnf12, Calm2, Ccl12, Ccl2, Ccl21a, Ccl3, Ccl4, Ccnl1, Ccr7, Ccrl2, Cd14, Cd2, Cd274, Cd3d, Cd47, Cd53, Cd5l, Cd74,
Cd79a, Cdkn1a, Cdkn2d, Cdr2, Cfp, Chchd2l2, Chmp4b, Cirbp, Cldn13, Clec4n, Cmas, Cmpk2, Cox4i1, Cox5b, Cox6a1, Cox6b1, Cox6c, Cox7a2l, Cox8a, Coxfa4, Creg1, Crip1, Crlf2, Csf1r, Cst3,
Ctrb1, Ctse, Ctsl, Cxcl1, Cxcl10, Cxcl2, Cxcl5, Cytip, Daxx, Dek, Dhrs11, Dock2, Dusp1, Dusp16, Dusp2, Dynlt1a, E430024C06RIK, Edn1, Egln2, Erdr1x, Ermap, Fau, Fcna, Fech, Fgb,
Fgg, Fis1, Fpr2, Ftl1, Gabarap, Gadd45g, Gc, Gch1, Glo1, Gm12481, Gm13889, Gm3579, Gm5526, Gm7334, Gpx1, Gpx4, Gypa, H2-Aa, H2-Ab1, H2-Eb1, H2-Oa, H2-Ob, H2ac23, H3f3b, Hamp,
Hcst, Hebp1, Hemgn, Hmbs, Hmox1, Hpx, Hsd17b8, Hspb1, Id2, Ifi205, Ifi35, Ifih1, Ifit1, Ifit2, Ifit3, Ift140, Igh-VJ558, Igkv12-46, Igkv6-25, Igkv8-30, Iglv1, Il1b, Il1rn, Il33, Il6,
Isca1, Iscu, Isg20, Itm2c, Jchain, Junb, Jund, Kctd12, Klf1, Klf2, Laptm5, Lgals1, Lgals3, Lilrb4a, Litaf, Lmo2, LOC100503055, LOC100504949, LOC433053, Lsm4, Lst1, Ly86, Map3k8, MARC2, Marchf2,
Marchf5, Marco, Mgp, Mgst3, Mki67, Mmp13, Mrpl30, Mt1, Mt2, Mup7, Mx1, Mx2, Myl12b, Myl6, Naa20, Ndrg1, Ndufa13, Ndufa2, Ndufa7, Ndufb11, Ndufb7, Nop53, Cnp, Nt5c3, Oasl1,
Oaz1-ps, Odc1, Parp9, Pdzk1ip1, Pik3ap1, Pim1, Pkib, Plaur, Plscr1, Pmaip1, Pml, Pnpo, Ppa1, Ppdpf, Ppp1r15a, Prdx2, Prss1, Ptpn1, Ptpn18, Pttg1, Rbms1, Rcan1, Rdh10, Reg2, Rhd,
Zfp36, Rnf149, Rnf19b, Rpl24, Rpl28, Rpl36, Rpl8, Rplp1, Rps14, Rps16-ps2, Rps26, Rps27rt, Rpsa, Rsad2, S100a10, S100a6, Saa1, Satb1, Scand1, Scgb1a1, Sdc4, Sdcbp, Sec23b, Selenop, Serpina1a,
Serpina1c, Serpina3k, Serpinb6a, Sftpc, Sh3bgrl3, Slc25a37, Slfn2, Slpi, Smim3, Smox, Smpdl3a, Snx2, Socs3, Sqstm1, Srgn, Srrm2, Stard10, Stat3, Stmp1, Sub1, Svbp, Tagln, Tal1, Themis2, Tiparp,
Tm4sf1, Tmcc2, Tmem131, Tmem160, Tmem243, Tnfaip3, Tor1aip1, Tpst1, Trafd1, Trf, Trim10, Trim25, Trim30a, Try5, Tspan13, Ttr, Tubb5, Tubb6, Txndc5, Tyrobp, Ubac1, Ubald2, Ubc, Ube2c, Ucp2,
Uqcrb, Uqcrh, Urod, Usp25, Wnk1, Xist, Xpo7, Zfand5, Zfp703, Zup1

Down-regulated or lower (290):
Aars1 Acod1 Acp5 Actb Actg1 Actr3 Adcy7 Adgre5 Adh5 Ahsa1 Akna Akr1a1 Anp32b Arpc5 Atf4 Atp5f1a Atp5f1b B2m BC017643 Btg1 C1qbp C2 C3 Cacnb3 Calm1
Cpb1 Ccl19 Ccl5 Ccni Cct2 Cct6a Cct7 Cd38 Cd40 Cd72 Cd79b Cd83 Cdc42 Cel Cela3b Cept1 Chchd2 Clps Clta Clu Cnn2 Copa Cox5a Cpa1 Cpa2
Csnk2b Ctnnb1 Ctrl Ctsc Ctss Ctsz Cxcl13 Cxcl9 Cxcr5 Cyba Cyrib D17H6S56E-5 Ddx17 Ddx39b Cr2 Dmbt1 Dtx1 Dynll1 Eef1a1 Eef1b2 Eef1g Ehd1 Eif3c Eif3d Eif3g
Eif3i Eif4a1 Eif4h Eno1b Fbl Fermt3 Ffar2 Fkbp5 Fscn1 Gapdh Gars1 Gdi2 Gimap1 Gimap4 Gm10268 Gm10269 Gm12191 Gm13430 Gm16374 Gm16409 Gm19579 Gm20559 Gm3150 Gm5805 Gm6756
Gm6788 Gm8096 Gns Gp2 Gpx3 Gzma H2-D1 H2-DMb2 H2-L H2-M3 H2-Q7 H2-T23 H3f3a Hax1 Hba-a2 Hbb-b1 Hck Hint1 Hmgn1 Hmgn2-ps1 Hnrnpa2b1 Hnrnpc Hnrnpd Hnrnpf Hsp90ab1
Hspa8 Hspe1 Hsph1 Iars1 Icam1 Icam2 Ifi27l2a Ifi30 Ifitm1 Igkv6-23 Igtp Il2rg Il4i1b Impdh2 Inpp5b Irf1 Irf7 Irgm2 Itgb2 Lcn2 Limd2 LOC100044627 LOC100503721 Ltb Ly6a
Ly6c1 Ly6d Lyz1 Lyz2 Mcl1 Mdh2 Mif Mlf2 Mob1a Morf4l1-ps1 Mrfap1 Ms4a1 Ms4a4c Mthfd2 Myo1g Naca Nadk Nars1 Ncf1 Neat1 Ngp Nme2 Nono Nop56 Npc2
Npm1 Nutf2 Oas1a Pabpc1 Pabpn1 Pcbp1 Pfn1 Phgdh Pkm Pnlip Pnliprp1 Pou2af1 Ppbp Ppp1ca Ppp1cc Prkar1a Prkcd Prmt1 Prpf8 Prss2 Prss3b Psat1 Psma7 Psmb7 Psmb9
Psmc4 Psme1 Psme2 Ptpn6 Ptprc Rac1 Rac2 Rack1 Ran Rcsd1 Rnase1 Rnaset2a Rpl10 Rpl10a Rpl13a Rpl14-ps1 Rpl17-ps9 Rpl22 Rpl22l1 Rpl23a Rpl3 Rpl37rt Rpl39 Rpl4 Rpl6
Rpl9 Rplp0 Rplp2 Rps12 Rps15a Rps2 Rps20 Rps21 Rps24 Rps25 Rps28 Rps29 Rps6-ps4 Rrs1 Rsrp1 Ruvbl2 S100a8 S100a9 Saa3 Sars1 Sash3 Scd1 Serp1 Serpina3g Serping1
Set Shmt2 Slc25a5 Slc3a2 Slc40a1 Sod2 Spib Sptssa Srm Srsf1 Stat1 Sting1 Sumo2 Swap70 Sycn Syk Tcra Tgtp1 Tm9sf2 Tmem123 Tmsb4x Tnfaip2 Tnfrsf13b Tnfrsf13c Lcp1
Tpt1 Tsc22d3 Tspan3 Tuba1b Uba1 Ubd Vasp Vdac3 Wasf2 Wdr1 Ybx3 Ywhab Ywhaq Zbtb18 Zg16

Study: GSE3565
